CPD003 MCF7 24H-parbendazole-10.0
Homo sapiens, Enrichr library LINCS L1000 Chem Pert

Set type: genes differentially expressed after treatment with a drug or compound
Resource: https://clue.io/

Up-regulated or higher (99):
- AASS (aminoadipate-semialdehyde synthase)
- ABCC5 (ATP binding cassette subfamily C member 5)
- ABCD3 (ATP binding cassette subfamily D member 3)
- ABHD6 (abhydrolase domain containing 6, acylglycerol lipase)
- ABI2 (abl interactor 2)
- ACD (ACD shelterin complex subunit and telomerase recruitment factor)
- ALG12 (ALG12 alpha-1,6-mannosyltransferase)
- ANKRA2 (ankyrin repeat family A member 2)
- ATRAID (all-trans retinoic acid induced differentiation factor)
- AVEN (apoptosis and caspase activation inhibitor)
- BAHCC1 (BAH domain and coiled-coil containing 1)
- BBIP1 (BBSome interacting protein 1)
- BCLAF1 (BCL2 associated transcription factor 1)
- BHLHE40 (basic helix-loop-helix family member e40)
- BIRC3 (baculoviral IAP repeat containing 3)
- CAPN10 (calpain 10)
- CCL2 (C-C motif chemokine ligand 2)
- CCND2 (cyclin D2)
- CD163 (CD163 molecule)
- CDC42EP4 (CDC42 effector protein 4)
- CEP76 (centrosomal protein 76)
- CHD8 (chromodomain helicase DNA binding protein 8)
- CHRNA4 (cholinergic receptor nicotinic alpha 4 subunit)
- CNTNAP2 (contactin associated protein 2)
- COL4A3 (collagen type IV alpha 3 chain)
- COMMD8 (COMM domain containing 8)
- CPD (carboxypeptidase D)
- CUL9 (cullin 9)
- CXCR5 (C-X-C motif chemokine receptor 5)
- CYP3A43 (cytochrome P450 family 3 subfamily A member 43)
- DAPK1 (death associated protein kinase 1)
- DCTD (dCMP deaminase)
- DDX31 (DEAD-box helicase 31)
- DNAJB4 (DnaJ heat shock protein family (Hsp40) member B4)
- DNMT1 (DNA methyltransferase 1)
- EI24 (EI24 autophagy associated transmembrane protein)
- FAH (fumarylacetoacetate hydrolase)
- FAM149B1 (family with sequence similarity 149 member B1)
- FCGR2C (Fc gamma receptor IIc (gene/pseudogene))
- FGF5 (fibroblast growth factor 5)
- FOXC2 (forkhead box C2)
- GAPDH (glyceraldehyde-3-phosphate dehydrogenase)
- HOMER2 (homer scaffold protein 2)
- IDUA (alpha-L-iduronidase)
- IGF1R (insulin like growth factor 1 receptor)
- IL6ST (interleukin 6 cytokine family signal transducer)
- IPO9 (importin 9)
- ITGA2B (integrin subunit alpha 2b)
- ITGB1BP1 (integrin subunit beta 1 binding protein 1)
- ITGB2 (integrin subunit beta 2)
- KAT8 (lysine acetyltransferase 8)
- KLHL9 (kelch like family member 9)
- KRIT1 (KRIT1 ankyrin repeat containing)
- LAMP2 (lysosome associated membrane protein 2)
- LDLRAP1 (low density lipoprotein receptor adaptor protein 1)
- LILRB3 (leukocyte immunoglobulin like receptor B3)
- LOX (lysyl oxidase)
- LPGAT1 (lysophosphatidylglycerol acyltransferase 1)
- MAP2K3 (mitogen-activated protein kinase kinase 3)
- NEMP1 (nuclear envelope integral membrane protein 1)
- NPHS1 (NPHS1 adhesion molecule, nephrin)
- NQO2 (N-ribosyldihydronicotinamide:quinone dehydrogenase 2)
- NRP2 (neuropilin 2)
- NUDT9 (nudix hydrolase 9)
- OGFOD1 (2-oxoglutarate and iron dependent oxygenase domain containing 1)
- OGFRL1 (opioid growth factor receptor like 1)
- OGT (O-linked N-acetylglucosamine (GlcNAc) transferase)
- OXCT1 (3-oxoacid CoA-transferase 1)
- PCBD1 (pterin-4 alpha-carbinolamine dehydratase 1)
- PGGT1B (protein geranylgeranyltransferase type I subunit beta)
- PIGB (phosphatidylinositol glycan anchor biosynthesis class B)
- PLCE1 (phospholipase C epsilon 1)
- PLEKHH3 (pleckstrin homology, MyTH4 and FERM domain containing H3)
- PNLIPRP2 (pancreatic lipase related protein 2 (gene/pseudogene))
- PRAF2 (PRA1 domain family member 2)
- PROM1 (prominin 1)
- PRPF18 (pre-mRNA processing factor 18)
- PTPN21 (protein tyrosine phosphatase non-receptor type 21)
- RFX1 (regulatory factor X1)
- SFRP1 (secreted frizzled related protein 1)
- SH3BP5 (SH3 domain binding protein 5)
- SMYD3 (SET and MYND domain containing 3)
- SPDL1 (spindle apparatus coiled-coil protein 1)
- SYNRG (synergin gamma)
- TBC1D1 (TBC1 domain family member 1)
- TCTN1 (tectonic family member 1)
- TGFB2 (transforming growth factor beta 2)
- TOMM34 (translocase of outer mitochondrial membrane 34)
- TSKU (tsukushi, small leucine rich proteoglycan)
- UCP3 (uncoupling protein 3)
- ULK2 (unc-51 like autophagy activating kinase 2)
- VIPAS39 (VPS33B interacting protein, apical-basolateral polarity regulator, spe-39 homolog)
- YME1L1 (YME1 like 1 ATPase)
- ZNF512B (zinc finger protein 512B)
- ZNF783 (zinc finger protein 783)
- ZNHIT2 (zinc finger HIT-type containing 2)
- ZNHIT6 (zinc finger HIT-type containing 6)
- ZRSR2 (zinc finger CCCH-type, RNA binding motif and serine/arginine rich 2)
- ZXDB (zinc finger X-linked duplicated B)

Down-regulated or lower (100):
- IGFBP1 (insulin like growth factor binding protein 1)
- ASGR2 (asialoglycoprotein receptor 2)
- GADD45A (growth arrest and DNA damage inducible alpha)
- CUL5 (cullin 5)
- ATF4 (activating transcription factor 4)
- MYOZ1 (myozenin 1)
- DSP (desmoplakin)
- BABAM2 (BRISC and BRCA1 A complex member 2)
- DHRS12 (dehydrogenase/reductase 12)
- TNIP1 (TNFAIP3 interacting protein 1)
- RPL39L (ribosomal protein L39 like)
- COCH (cochlin)
- B3GALT1 (beta-1,3-galactosyltransferase 1)
- FOLH1 (folate hydrolase 1)
- WIPF2 (WAS/WASL interacting protein family member 2)
- ICAM3 (intercellular adhesion molecule 3)
- KIF14 (kinesin family member 14)
- ADAMTS7 (ADAM metallopeptidase with thrombospondin type 1 motif 7)
- BEAN1 (brain expressed associated with NEDD4 1)
- ELK4 (ETS transcription factor ELK4)
- ATP9A (ATPase phospholipid transporting 9A)
- IL1B (interleukin 1 beta)
- GCM2 (GCM transcription factor 2)
- CYP1A1 (cytochrome P450 family 1 subfamily A member 1)
- ADAM3A (ADAM metallopeptidase domain 3A (pseudogene))
- ZNF91 (zinc finger protein 91)
- CALY (calcyon neuron specific vesicular protein)
- CASKIN2 (CASK interacting protein 2)
- ATP6V0E1 (ATPase H+ transporting V0 subunit e1)
- CALCRL (calcitonin receptor like receptor)
- MELK (maternal embryonic leucine zipper kinase)
- LRRC41 (leucine rich repeat containing 41)
- GTF3C2 (general transcription factor IIIC subunit 2)
- PAFAH1B3 (platelet activating factor acetylhydrolase 1b catalytic subunit 3)
- NR5A2 (nuclear receptor subfamily 5 group A member 2)
- CENPN (centromere protein N)
- DDX19A (DEAD-box helicase 19A)
- DUSP3 (dual specificity phosphatase 3)
- DDX27 (DEAD-box helicase 27)
- CHD3 (chromodomain helicase DNA binding protein 3)
- ZNF862 (zinc finger protein 862)
- TOPBP1 (DNA topoisomerase II binding protein 1)
- S100A13 (S100 calcium binding protein A13)
- CDC34 (cell division cycle 34, ubiquitin conjugating enzyme)
- PDIA6 (protein disulfide isomerase family A member 6)
- MYL9 (myosin light chain 9)
- SIRAL2 (SIR2 antiphage like 2)
- GAR1 (GAR1 ribonucleoprotein)
- COPB2 (coat protein complex I subunit beta 2)
- COL8A1 (collagen type VIII alpha 1 chain)
- FAM117A (family with sequence similarity 117 member A)
- AKAP13 (A-kinase anchoring protein 13)
- CIB2 (calcium and integrin binding family member 2)
- ALDH18A1 (aldehyde dehydrogenase 18 family member A1)
- CEP83 (centrosomal protein 83)
- ZNF821 (zinc finger protein 821)
- SYPL1 (synaptophysin like 1)
- POU3F2 (POU class 3 homeobox 2)
- EHD1 (EH domain containing 1)
- GAP43 (growth associated protein 43)
- BRCA2 (BRCA2 DNA repair associated)
- CRK (CRK proto-oncogene, adaptor protein)
- APOC4 (apolipoprotein C4)
- CD3G (CD3 gamma subunit of T-cell receptor complex)
- ATXN7L1 (ataxin 7 like 1)
- GNAT1 (G protein subunit alpha transducin 1)
- DLEC1 (DLEC1 cilia and flagella associated protein)
- CDK4 (cyclin dependent kinase 4)
- DNAJA2 (DnaJ heat shock protein family (Hsp40) member A2)
- ARTN (artemin)
- NET1 (neuroepithelial cell transforming 1)
- CLEC5A (C-type lectin domain containing 5A)
- ARID5B (AT-rich interaction domain 5B)
- CEMP1 (cementum protein 1)
- SESN1 (sestrin 1)
- ABHD5 (abhydrolase domain containing 5, lysophosphatidic acid acyltransferase)
- NNT (nicotinamide nucleotide transhydrogenase)
- CHRNA5 (cholinergic receptor nicotinic alpha 5 subunit)
- AGXT (alanine--glyoxylate aminotransferase)
- CALM1 (calmodulin 1)
- ARHGAP35 (Rho GTPase activating protein 35)
- ADCY2 (adenylate cyclase 2)
- APC2 (APC regulator of Wnt signaling pathway 2)
- CD7 (CD7 molecule)
- DVL2 (dishevelled segment polarity protein 2)
- MTCL1 (microtubule crosslinking factor 1)
- LSR (lipolysis stimulated lipoprotein receptor)
- GRB14 (growth factor receptor bound protein 14)
- PREPL (prolyl endopeptidase like)
- RAB27A (RAB27A, member RAS oncogene family)
- ARHGAP22 (Rho GTPase activating protein 22)
- NT5DC2 (5'-nucleotidase domain containing 2)
- ALDOB (aldolase, fructose-bisphosphate B)
- DRD1 (dopamine receptor D1)
- ARHGAP19 (Rho GTPase activating protein 19)
- ATP2A3 (ATPase sarcoplasmic/endoplasmic reticulum Ca2+ transporting 3)
- ALDOC (aldolase, fructose-bisphosphate C)
- IGFBP2 (insulin like growth factor binding protein 2)
- CNTNAP1 (contactin associated protein 1)
- DYRK1B (dual specificity tyrosine phosphorylation regulated kinase 1B)
